Gene set: CPC012 A375 6H-bas 00535043-10.0
Species: Homo sapiens
Database: Enrichr library LINCS L1000 Chem Pert
Set type: genes differentially expressed after treatment with a drug or compound
Resource: https://clue.io/

Up-regulated or higher (27):
BCL10, CA4, RREB1, KIF5C, KCND3, COL1A1, BCKDK, NPEPL1, KLK3, PTK2B, CDK4, FBXO9, SLC25A13, PKLR, HDAC6, REEP4, C5, NPM1, IGFBP1, ALDH18A1, NOTCH1, RPA1, GTF2H2B, CDC45, ATXN2L,
IL27RA, SMC1A

Down-regulated or lower (17):
ADCY2, AMDHD2, APPBP2, B4GALT7, CD55, COPZ2, DHDDS, DNAAF2, FKBP4, HLA-DMA, HNRNPH2, HSPH1, MELK, NTRK2, PIK3R3, PPP1R7, TNFRSF4
